Set: CPC006 H1299 6H-mw-a1-12-10.0
Species: Homo sapiens
Database: Enrichr library LINCS L1000 Chem Pert
Set type: genes differentially expressed after treatment with a drug or compound
Resource: https://clue.io/

Up-regulated or higher (86):
ABCA1 ACD ACO2 ANKRA2 ANKRD10 ANXA2P1 APOE AQP1 ARHGAP35 ATP11A AURKA BBX BCLAF1 BEX4 BSPRY BTD C11orf71 CALM3 CASP6 CCDC15 CCDC59 CD44 CDC45 CHD8 COL11A2
COPZ2 CTF1 CTRB2 CYLD DCTD DDX31 DICER1 DTNA DVL1 ELOVL2 EN1 FASTKD5 FNBP1 FOXC2 G6PC2 GK2 GLO1 HADHA HAVCR1 HAX1 HBB HMOX1 HNF4A HNF4G HOMER2
HSP90B1 HSPH1 IKBKE ITGB3BP JPT2 JUN KIF5C KLHL21 LAP3 MELK MPC2 NABP1 NIPSNAP1 NOP16 NPTN NREP NUDT21 NUDT7 PHGDH POU5F1P4 PRCP PRG4 PSMA7 PTK2B REEP5
REG1CP SMNDC1 SORBS3 TAF4 TBPL1 TMCO1 TOMM70 UBQLN2 UTP14A ZBTB3 ZNF586

Down-regulated or lower (69):
- AAGAB (alpha and gamma adaptin binding protein)
- AAK1 (AP2 associated kinase 1)
- ADD3 (adducin 3)
- ADO (2-aminoethanethiol dioxygenase)
- AFF1 (ALF transcription elongation factor 1)
- AIMP2 (aminoacyl tRNA synthetase complex interacting multifunctional protein 2)
- AKR7A3 (aldo-keto reductase family 7 member A3)
- ASMT (acetylserotonin O-methyltransferase)
- ASS1 (argininosuccinate synthase 1)
- ATXN7L1 (ataxin 7 like 1)
- B4GALT1 (beta-1,4-galactosyltransferase 1)
- BBIP1 (BBSome interacting protein 1)
- BLNK (B cell linker)
- BLOC1S1 (biogenesis of lysosomal organelles complex 1 subunit 1)
- BMP3 (bone morphogenetic protein 3)
- BMP7 (bone morphogenetic protein 7)
- C19orf53 (chromosome 19 open reading frame 53)
- CALM1 (calmodulin 1)
- CAPNS1 (calpain small subunit 1)
- CEMP1 (cementum protein 1)
- CLDN11 (claudin 11)
- COPB2 (coat protein complex I subunit beta 2)
- CSN2 (casein beta)
- CTNNA1 (catenin alpha 1)
- CTTN (cortactin)
- CUL4B (cullin 4B)
- CX3CL1 (C-X3-C motif chemokine ligand 1)
- DAXX (death domain associated protein)
- DDX17 (DEAD-box helicase 17)
- DHRS2 (dehydrogenase/reductase 2)
- DLK2 (delta like non-canonical Notch ligand 2)
- DNAH3 (dynein axonemal heavy chain 3)
- DNTTIP2 (deoxynucleotidyltransferase terminal interacting protein 2)
- DSCR4 (Down syndrome critical region 4)
- E2F6 (E2F transcription factor 6)
- EGFR (epidermal growth factor receptor)
- EPRS1 (glutamyl-prolyl-tRNA synthetase 1)
- F3 (coagulation factor III, tissue factor)
- FAM135A (family with sequence similarity 135 member A)
- GABPB1-IT1 (GABPB1 intronic transcript)
- GCAT (glycine C-acetyltransferase)
- GNAI3 (G protein subunit alpha i3)
- GZMK (granzyme K)
- HESX1 (HESX homeobox 1)
- HFE (homeostatic iron regulator)
- IPO9 (importin 9)
- KAZALD1 (Kazal type serine peptidase inhibitor domain 1)
- KCNJ12 (potassium inwardly rectifying channel subfamily J member 12)
- KDSR (3-ketodihydrosphingosine reductase)
- LYRM1 (LYR motif containing 1)
- NR5A2 (nuclear receptor subfamily 5 group A member 2)
- NRF1 (nuclear respiratory factor 1)
- P2RY14 (purinergic receptor P2Y14)
- PLSCR1 (phospholipid scramblase 1)
- PRB1 (proline rich protein BstNI subfamily 1)
- PRKG1 (protein kinase cGMP-dependent 1)
- PSG3 (pregnancy specific beta-1-glycoprotein 3)
- PTGS2 (prostaglandin-endoperoxide synthase 2)
- PWP1 (PWP1 homolog, endonuclein)
- RFX1 (regulatory factor X1)
- SHB (SH2 domain containing adaptor protein B)
- SIKE1 (suppressor of IKBKE 1)
- SLC22A1 (solute carrier family 22 member 1)
- SSTR3 (somatostatin receptor 3)
- STAT5B (signal transducer and activator of transcription 5B)
- TACC2 (transforming acidic coiled-coil containing protein 2)
- TRAPPC3 (trafficking protein particle complex subunit 3)
- ZNF821 (zinc finger protein 821)
- ZNF83 (zinc finger protein 83)
